Set: dizocilpine-6223
Species: Homo sapiens
Database: Harmonizome dataset CMAP Signatures of Differentially Expressed Genes for Small Molecules
Set type: small molecule perturbation
Association: gene-small molecule associations by differential expression of gene following small molecule perturbation
Measurement: gene expression by microarray

Increased expression (100):
ARC, ARID1A, BMP6, C2CD2L, CACNA2D2, CAVIN1, CCDC198, CDC42EP1, CLN6, CNNM1, CRYBB2P1, CSF2RA, CSTF2T, DAZAP2, DGKD, DLX4, DNPEP, ECE1, EGFR, EML2, EML3, FBXL18, FBXO2, FKBP8, FLJ11292,
FXYD2, GPR161, H2AC14, HCFC1, HIF1AN, HLA-C, HMOX1, HOXA6, ING4, INSR, IQSEC2, IRF6, KAT6A, KDM8, KHSRP, LPCAT3, LRRC61, LUZP1, MAP1A, MAP2K5, MAP3K12, MAP4, MFAP3L, MICAL1, N4BP1,
NEK11, NEK9, NFKB2, NGLY1, NOP16, OGDH, OTUD3, OVOL2, PALM, PAOX, PCDHB3, PLCH1, POLR2A, POMT2, PPIA, PPP2R2B, PRKAR1B, PTPN21, RAC3, RANGAP1, RFTN1, RFXAP, RPGR, RPL7, RREB1,
S100A2, SIVA1, SLC22A14, SMTN, SPSB3, SPTBN1, SRPX, SRRM2, SUGP1, TASL, TEP1, TIGD6, TIMM8A, TLE2, TLN2, TNFAIP3, TRPM4, UPF3A, USF2, USP2, VAMP2, WNT2B, ZFTRAF1, ZNF282, ZNF592

Decreased expression (97):
- CTAGE9 (CTAGE family member 9)
- SELENOT (selenoprotein T)
- MXD3 (MAX dimerization protein 3)
- SNIP1 (Smad nuclear interacting protein 1)
- TDRD1 (tudor domain containing 1)
- ELP3 (elongator acetyltransferase complex subunit 3)
- ZNF675 (zinc finger protein 675)
- KIF18A (kinesin family member 18A)
- ISOC1 (isochorismatase domain containing 1)
- TMEM62 (transmembrane protein 62)
- NMD3 (NMD3 ribosome export adaptor)
- BRIP1 (BRCA1 interacting DNA helicase 1)
- KLHL12 (kelch like family member 12)
- ZFAND1 (zinc finger AN1-type containing 1)
- TSPAN1 (tetraspanin 1)
- RBL1 (RB transcriptional corepressor like 1)
- DHRS7B (dehydrogenase/reductase 7B)
- MDK (midkine)
- SPIN1 (spindlin 1)
- STARD13 (StAR related lipid transfer domain containing 13)
- KCNS3 (potassium voltage-gated channel modifier subfamily S member 3)
- YIPF5 (Yip1 domain family member 5)
- B3GNT2 (UDP-GlcNAc:betaGal beta-1,3-N-acetylglucosaminyltransferase 2)
- COMMD10 (COMM domain containing 10)
- VCPKMT (valosin containing protein lysine methyltransferase)
- IER3IP1 (immediate early response 3 interacting protein 1)
- TRIM25 (tripartite motif containing 25)
- LAMA3 (laminin subunit alpha 3)
- GTF2I (general transcription factor IIi)
- TOMM22 (translocase of outer mitochondrial membrane 22)
- GDE1 (glycerophosphodiester phosphodiesterase 1)
- RNF146 (ring finger protein 146)
- PERP (p53 apoptosis effector related to PMP22)
- RPS6KB2 (ribosomal protein S6 kinase B2)
- CARMIL1 (capping protein regulator and myosin 1 linker 1)
- NR1H3 (nuclear receptor subfamily 1 group H member 3)
- ZNF84 (zinc finger protein 84)
- PSTPIP2 (proline-serine-threonine phosphatase interacting protein 2)
- CLK1 (CDC like kinase 1)
- RAB23 (RAB23, member RAS oncogene family)
- ACAP2 (ArfGAP with coiled-coil, ankyrin repeat and PH domains 2)
- C3orf52 (chromosome 3 open reading frame 52)
- WDR7 (WD repeat domain 7)
- MBTPS2 (membrane bound transcription factor peptidase, site 2)
- LGR4 (leucine rich repeat containing G protein-coupled receptor 4)
- SLC19A2 (solute carrier family 19 member 2)
- CLDND1 (claudin domain containing 1)
- GLI3 (GLI family zinc finger 3)
- JADE3 (jade family PHD finger 3)
- KCTD20 (potassium channel tetramerization domain containing 20)
- SYTL2 (synaptotagmin like 2)
- HSD17B1 (hydroxysteroid 17-beta dehydrogenase 1)
- EIF2S3 (eukaryotic translation initiation factor 2 subunit gamma)
- ZNF408 (zinc finger protein 408)
- ARB2A (ARB2 cotranscriptional regulator A)
- NUDT6 (nudix hydrolase 6)
- BAG2 (BAG cochaperone 2)
- INSIG2 (insulin induced gene 2)
- DNAJC12 (DnaJ heat shock protein family (Hsp40) member C12)
- NMRK1 (nicotinamide riboside kinase 1)
- CHMP6 (charged multivesicular body protein 6)
- CDC73 (cell division cycle 73)
- TRAPPC2 (trafficking protein particle complex subunit 2)
- ZNF254 (zinc finger protein 254)
- GNA13 (G protein subunit alpha 13)
- DDIT3 (DNA damage inducible transcript 3)
- TGDS (TDP-glucose 4,6-dehydratase)
- RPE (ribulose-5-phosphate-3-epimerase)
- ZKSCAN3 (zinc finger with KRAB and SCAN domains 3)
- RFX7 (regulatory factor X7)
- LOC202181
- NR1D2 (nuclear receptor subfamily 1 group D member 2)
- TIMM10B (translocase of inner mitochondrial membrane 10B)
- C9orf40 (chromosome 9 open reading frame 40)
- PIKFYVE (phosphoinositide kinase, FYVE-type zinc finger containing)
- OSGEPL1 (O-sialoglycoprotein endopeptidase like 1)
- HP1BP3 (heterochromatin protein 1 binding protein 3)
- SCYL2 (SCY1 like pseudokinase 2)
- ODF2 (outer dense fiber of sperm tails 2)
- MAPK12 (mitogen-activated protein kinase 12)
- CAPG (capping actin protein, gelsolin like)
- TMEM260 (transmembrane protein 260)
- CTSV (cathepsin V)
- SGPP1 (sphingosine-1-phosphate phosphatase 1)
- IL10RB (interleukin 10 receptor subunit beta)
- CAPRIN1 (cell cycle associated protein 1)
- SENP2 (SUMO specific peptidase 2)
- PMS1 (PMS1 homolog 1, mismatch repair system component)
- ABCA5 (ATP binding cassette subfamily A member 5)
- SECISBP2 (SECIS binding protein 2)
- KRABD4 (KRAB domain containing 4)
- NT5C (5', 3'-nucleotidase, cytosolic)
- PSENEN (presenilin enhancer, gamma-secretase subunit)
- EIF5A2 (eukaryotic translation initiation factor 5A2)
- INO80D (INO80 complex subunit D)
- LRRC37A2 (leucine rich repeat containing 37 member A2)
- RLN2 (relaxin 2)
